Gene list: Vax2 KO mouse GSE19626 sample 2367
Species: Mus musculus
Database: Enrichr library Gene Perturbations from GEO
Study: GSE19626
Set type: genes differentially expressed after knockdown, knockout, mutation or overexpression of the named gene
Resource: http://www.ncbi.nlm.nih.gov/geo/

Up-regulated or higher (308):
1110035H17Rik, 2610528J11Rik, 3110070M22Rik, 4930432F04Rik, 4930520O04Rik, 4930571B16Rik, 4930591A17Rik, 4933428G20Rik, A030005K14Rik, A930012O16Rik, Abcb10, Abhd3, Acp5, Actr1a, Adam21, Adam24, Add2, Adrb2, Adtrp, Akr1c12, Aldh1l1, Alox5ap, Amy1, Ankrd48, Anxa1,
Anxa4, Anxa9, Apoa5, Apoc3, Apol9b, Aqp8, Arg2, Asb14, Asb17, Atp6v1b1, Atp6v1e2, Atp8a1, BC006965, BC017158, Bcl2l15, Bex6, Boll, C4b, C76332, C76472, C80256, C920021L13Rik, Cacna1b, Calcb, Calcr,
Calml3, Caln1, Ccl27b, Ccrl2, Cd274, Cd99l2, Cdc27, Cdh4, Cdrt4, Cer1, Cfap95, Chac1, Cimip2a, Cklf, Cldn4, CML3, Cnbd2, Cnmd, Cntn3, Cpa1, Cps1, Cracr2b, Csf2ra, Ctse, Cuedc1,
Cxcl13, Cyp2c55, Cyp2j13, Cyp2j9, D17892, D18ERTD232E, D9Ertd26e, Defb1, Defb11, Dhrs7b, Dixdc1, Dmgdh, Dnajc18, Dpysl2, Dysf, Eci3, Efcc1, Efhd1, Egfl6, Eif2s3y, Enpp5, Epgn, Eps8l1, Erich3, Esx1,
Extl1, F2rl2, F630007L15Rik, Fabp3, Fam110a, Fam187a, Fas, Fbln2, Fcgbp, Fgg, Fn3k, Fv1, Fxyd1, Fxyd7, Gab3, Gabre, Gabrg1, Gabrp, Gcc2, Gdf3, Gdpd3, Gfi1b, Gm11767, Gm14326, Gm20777,
Gm3579, Gmpr, Gp1bb, Gp5, Gp9, Gpnmb, Grhl1, Gstt3, Gypa, Gzmb, H2-T24, H2bc23, H4c2, Hal, Hbb-b1, Hgfac, Hoxa3, Hoxb3, Hsd11b1, Hsd3b6, Htr4, Hyal1, Hyal3, Icam4, Id1,
Ifih1, Ifna1, Igbp1b, Igkv6-20, Ihh, Il1rl2, Il31ra, Inca1, Insl6, Irf5, Itpka, Kcna6, Kcnj8, Kel, Kif5c, Klk1b8, Klra3, Krt1, Krt79, Krt84, Lat, Lbx1, Lgals3, Lin7b, LOC100503793,
LOC100503923, LOC100504708, LOC664787, Lrg1, Madcam1, Gckr, Mbl2, Mid1, Mir155, Mocs1, Mpo, Mst1, Muc4, Myt1l, Ndst3, Nfe2, Nkapl, Nme5, Nrgn, Ntn4, Oas1a, Oc90, Or13c7b, P2rx5, P2ry1,
P2ry6, Parp4, Pax1, Pcdhb12, Pcdhb9, Pcp4, Pdha2, Pdzk1ip1, Pf4, Pisd, Pisd-ps3, Pla2g12b, Plec, Ppbp, Ppp1r1b, Ppp3r1, Prl3d1, Prl3d2, Prss8, Cap1, Psg16, Ptger2, Ptpn20, Pwwp4a, Reg2, Renbp,
Rgn, Rgs18, Rhbdl1, Rhd, Rhox4e, Cck, Rnf43, Rorb, Rps19, S100a13, S100a9, Sash3, Scn11a, Scn3a, Sema5a, Sla, Sergef, Serpinf2, Sesn2, SIGLEC5, Slc10a2, Slc11a1, Slc14a1, Slc15a2, Slc1a1,
Slc22a29, Slc30a2, Slc38a1, Slc46a3, Slc4a5, Slc52a3, Slc7a13, Slc7a3, Smc1b, Snhg11, Snord116, Sntg1, Spag6, Spata4, Spo11, Sprr2a2, Sptb, Sptbn4, Srgn, Syt1, Tcea3, Tcf21, Tcp10a, Tex14, Tff3,
Tgfb1, Th, Timm8a2, Tlr1, Tlr2, Tmc4, Tmem87a, Tmprss13, Tmprss5, Tmt1a, Tnfrsf13b, Tnfrsf17, Treml1, Trib3, Trim10, Trim15, Tsnaxip1, Tspan32, Ttc39b, Ttr, Tubb2a-ps2, Txndc8, Uchl4, Vav2, Vax2,
Vmn1r51, Vmn2r10, Vstm2a, Was, Xkr6, Ybx2, Zmynd10

Down-regulated or lower (292):
Naip6, 4930507D05Rik, Cela3b, C81600, Cldn11, Ly6m, C76533, Agt, Colq, Colec12, Fam107b, Hspa1a, Rspo2, Adi1, Igkv4-55, Gnat2, Pla2g2d, Hspa1b, Klk4, Pkhd1, 2410018L13Rik, Fa2h, AA675344, Sebox, Tspy-ps,
Eras, Btnl10, Rai2, Myo15b, Nlrx1, Prkcg, Fgf23, Srp54b, Rpl31-ps1, Rgs17, Prp2, Galnt3, Ms4a7, Eqtn, Gm2606, Spink1, Tmem100, Apoc2, Cldn34c1, Fcgr4, Tbx21, C3ar1, Fut2, C78704, Tm4sf4,
Pate6, Chil3, Gjd2os, Krt13, Ovol2, Krt5, Dnah8, Tacr3, Mall, Carns1, C78878, Csf3, Prkg1, Scnn1a, Vnn1, Scn7a, Cd27, H2bc18, Fetub, Fam13c, Cplx3, Ankrd27, Cd28, Myh6, Scel,
Hs3st3a1, Fhl2, Fosl2, 2810408B13Rik, Epyc, Trat1, Il3, Ahrr, Map3k2, Tubd1, Pla2g4f, Serpinb9, Has3, Dsc1, St7, Dnah1, D1Ertd164e, Phkg1, Rel, Pou2af1, Serpinb8, Gm14632, Ccdc175, Cylc1, Cyp4f15,
Igkv6-25, Zfp455, Myf6, Tsga13, Abhd18, Ikzf2, Rnf144b, Cyp3a41b, Ccl12, Rab32, Egfbp2, Cpa5, Sval1, Usmg2, Kdm7a, Mug3-ps, Elapor1, Ankrd12, Rab30, Nr1d1, Krtap16-1, Anxa13, Ctss, Ifi204, Or5d18,
Suox, Klra15, 4632415L05Rik, Adam26a, Lcorl, Gm1971, Calhm5, Cct6b, Tmem242, Rexo5, D3Ertd229e, Dennd6a, Cfh, Klhl2, Serpinb9h, Socs4, Tcf23, Them4, Timd2, Drc2, Psma1, Trh, 4930429B21Rik, Sord, Trim46,
Prss3, Alk, Bhlhe40, Chodl, Sema6d, Shbg, Wif1, Srrm4, Necab3, Ngf, Sprr2d, Slc2a2, Mybl1, Gem, Hoxb7, Kera, Ccl3, Yipf7, Prl3a1, Il22, Naip1, Rasal3, Angpt4, Papolb, Epm2aip1,
Ociad1, Rfx3, Tdg, Cltrn, Col13a1, F3, Tubb6, Rps6, Meox2, Cep290, Tead1, Plppr4, Sp7, Cd14, Mx2, Cdk6, Lrrk2, Mbnl3, Tead4, Slc19a3, Kcnmb1, Casp4, Fmn1, Ankrd61, Slc41a2,
Bub1, Efna5, Usp53, Snx29, Adam5, Hcrt, Zcchc10, Hcar2, Il33, Cuzd1, Vmn1r13, Scgb3a2, Ddx21, Dnajb8, Lin9, Gpr35, Hoxb9, Adm, Nr6a1, Gm9885, Tram2, Gnb4, Alpk3, Clec14a, Dlx4,
Slfn8, Sp1, Slco1a5, Irgm1, AA408396, Nkx2-9, Polr3gl, Mrgpra1, Ccn5, Hacd1, Tchh, Lrrc58, Serpinb6b, Gm1549, Plag1, Cfap157, Ltc4s, D9Ertd720e, Zim1, STXBP3A, Pcdh8, Irf4, Gbp8, Sult1c1, Magt1,
AI450241, Rps6-ps2, Spib, Cel, Kdf1, Cdon, Oxct2a, Srgap3, Golga3, Tinag, Casp8, Cd209b, Art3, Ptprc, 1700097N02Rik, Cox16, Ncoa3, Actr6, Srpx, Gatm, Hells, Hmgn5, Myot, Lig3, Esm1,
Slc5a8, Mto1, Ikbip, S100a4, Depdc1a, Nup153, Actc1, Scara5, Ier3, Synpo2, Lpar2, D15Ertd55e, Hic1, Chia1, Mup4, Klf4, Defb7
